Set: Flumatinib (mesylate)_NCI-H2347
Species: Homo sapiens
Database: Harmonizome dataset Tahoe Therapeutics Tahoe 100M Perturbation Atlas
Description: Flumatinib (mesylate) perturbation in NCI-H2347 cell line (Tahoe Therapeutics)
Set type: drug perturbation
Association: gene-drug perturbation associations by differential expression of gene following drug perturbation
Measurement: gene expression by RNA-seq

Increased expression (100):
HSP90B1, MYH9, HSP90AB1, ERO1A, LAMC2, NDRG1, YWHAZ, FAM13A, PGK1, NPM1, DSPP, PLEC, CTNNB1, TOP2A, UBA6, CALR, HNRNPA1, PLOD2, LAMB3, NAMPT, GRB10, EEF2, MSN, LDHA, ERRFI1,
TMSB4X, MYO6, HSPA8, STAT1, ENO1, ARRDC3, NUP58, FNDC3B, HMGB2, ELF3, RPS12, HSP90AA1, SET, TRIO, TPM3, PDIA6, ASPH, HERC5, MAP4K4, SPTBN1, P4HA1, BNIP3L, RNF145, PARP14, HNRNPDL,
TFG, PPP1R15A, KTN1, SEC23A, CCNG2, NCKAP1, HUWE1, PDIA3, RPS2, TOP1, SLC2A1, MKI67, RPS3, KDM3A, RAD23B, YTHDC1, WSB1, HDGF, HILPDA, RPL3, NAP1L1, CD46, ELL2, ESRP1, PKM,
EIF2AK2, MIER1, EPCAM, ABCA1, FHIT, ATP13A3, ITGB1, SLC2A3, TNIP1, KMT2C, RNF213, MXD1, ANXA5, LPP, DYRK1A, HIF1A, TMF1, RBPJ, SEMA3B, PTP4A2, TMED2, UPP1, RPS17, RPL4, BIRC3

Decreased expression (100):
- GAPDH (glyceraldehyde-3-phosphate dehydrogenase)
- POTEF (POTE ankyrin domain family member F)
- TMSB10 (thymosin beta 10)
- FTL (ferritin light chain)
- HSPA5 (heat shock protein family A (Hsp70) member 5)
- RPL35A (ribosomal protein L35a)
- TPT1 (tumor protein, translationally-controlled 1)
- CD55 (CD55 molecule (Cromer blood group))
- ZSWIM6 (zinc finger SWIM-type containing 6)
- RPS6 (ribosomal protein S6)
- EXT1 (exostosin glycosyltransferase 1)
- RPL8 (ribosomal protein L8)
- LOC112694756 (uncharaterized LOC112694756)
- ANXA2 (annexin A2)
- ABL2 (ABL proto-oncogene 2, non-receptor tyrosine kinase)
- TM4SF1 (transmembrane 4 L six family member 1)
- RPL34 (ribosomal protein L34)
- RPLP1 (ribosomal protein lateral stalk subunit P1)
- DCBLD2 (discoidin, CUB and LCCL domain containing 2)
- UBC (ubiquitin C)
- SAMD4A (sterile alpha motif domain containing 4A)
- S100A10 (S100 calcium binding protein A10)
- BLZF1 (basic leucine zipper nuclear factor 1)
- EGR1 (early growth response 1)
- RHOA (ras homolog family member A)
- ARIH1 (ariadne RBR E3 ubiquitin protein ligase 1)
- LMO7 (LIM domain 7)
- NIPBL (NIPBL cohesin loading factor)
- CAPN2 (calpain 2)
- ASH1L (ASH1 like histone lysine methyltransferase)
- POLR2A (RNA polymerase II subunit A)
- RPLP0 (ribosomal protein lateral stalk subunit P0)
- RPS21 (ribosomal protein S21)
- RAB7A (RAB7A, member RAS oncogene family)
- ZFAND3 (zinc finger AN1-type containing 3)
- CD2AP (CD2 associated protein)
- ARID4B (AT-rich interaction domain 4B)
- ALCAM (activated leukocyte cell adhesion molecule)
- TMEM263 (transmembrane protein 263)
- PALLD (palladin, cytoskeletal associated protein)
- RPL28 (ribosomal protein L28)
- RPS23 (ribosomal protein S23)
- IFRD1 (interferon related developmental regulator 1)
- RPS15 (ribosomal protein S15)
- H1-0 (H1.0 linker histone)
- RPLP2 (ribosomal protein lateral stalk subunit P2)
- RLF (RLF zinc finger)
- RPS24 (ribosomal protein S24)
- FTH1 (ferritin heavy chain 1)
- ANKHD1 (ankyrin repeat and KH domain containing 1)
- TXNRD1 (thioredoxin reductase 1)
- RASAL2 (RAS protein activator like 2)
- NCOA7 (nuclear receptor coactivator 7)
- VCL (vinculin)
- FNIP1 (folliculin interacting protein 1)
- SDC4 (syndecan 4)
- KRT7 (keratin 7)
- BRAF (B-Raf proto-oncogene, serine/threonine kinase)
- MAP4 (microtubule associated protein 4)
- JMJD1C (jumonji domain containing 1C)
- TJP1 (tight junction protein 1)
- USP15 (ubiquitin specific peptidase 15)
- ACTG1 (actin gamma 1)
- FBXL2 (F-box and leucine rich repeat protein 2)
- NFKBIZ (NFKB inhibitor zeta)
- F11R (F11 receptor)
- CRABP2 (cellular retinoic acid binding protein 2)
- PPP2R3A (protein phosphatase 2 regulatory subunit B''alpha)
- MYO1E (myosin IE)
- S100A9 (S100 calcium binding protein A9)
- LY6E (lymphocyte antigen 6 family member E)
- HMGB1 (high mobility group box 1)
- RPL38 (ribosomal protein L38)
- IARS1 (isoleucyl-tRNA synthetase 1)
- RPS13 (ribosomal protein S13)
- HMGA1 (high mobility group AT-hook 1)
- ARHGAP20 (Rho GTPase activating protein 20)
- ANKRD28 (ankyrin repeat domain 28)
- ARF4 (ARF GTPase 4)
- SGMS2 (sphingomyelin synthase 2)
- ATP5F1B (ATP synthase F1 subunit beta)
- EIF1 (eukaryotic translation initiation factor 1)
- NEDD4L (NEDD4 like E3 ubiquitin protein ligase)
- MED13 (mediator complex subunit 13)
- ZBTB38 (zinc finger and BTB domain containing 38)
- TAPBP (TAP binding protein)
- CCND1 (cyclin D1)
- RNF19A (ring finger protein 19A, RBR E3 ubiquitin protein ligase)
- PPDPF (pancreatic progenitor cell differentiation and proliferation factor)
- ATF6 (activating transcription factor 6)
- RPS29 (ribosomal protein S29)
- GNB1 (G protein subunit beta 1)
- UBE2H (ubiquitin conjugating enzyme E2 H)
- SH3RF1 (SH3 domain containing ring finger 1)
- KIAA0232 (KIAA0232)
- EPS8 (EGFR pathway substrate 8, signaling adaptor)
- WASF2 (WASP family member 2)
- KLHL24 (kelch like family member 24)
- PPP1R13B (protein phosphatase 1 regulatory subunit 13B)
- CASK (calcium/calmodulin dependent serine protein kinase)
